Gene list: EHNA
Species: Homo sapiens
Database: Enrichr library LINCS L1000 Chem Pert Consensus Sigs
Set type: genes differentially expressed after treatment with a drug or compound
Resource: https://maayanlab.cloud/sigcom-lincs/#/Download

Up-regulated or higher (250):
A2M, ABHD17A, ABLIM1, ACKR3, ADAM28, ADGRG6, ADORA2B, AK1, AKAP13, AKR1B10, ANO1, ANXA1, APOBEC3B, APOL1, ARHGDIB, ATP9A, BEX3, BLM, BMP2, BPIFA1, BTBD1, BTG3, C1R, C4BPA, CALD1,
CBFB, CBX1, CCL5, CCN2, CCNA2, CD3D, CD44, CDC42EP4, CDC45, CDKN1B, CEACAM5, CEACAM6, CEACAM7, CLCA2, CLEC2B, CNOT7, COL5A1, COL5A2, CORO1A, CP, CRELD2, CRISP3, CSF2RB, CSRP1, CTSE,
CTTN, CX3CR1, CXCL1, CXCL13, DAPK1, DLK1, DNAJA1, DNAJA3, DPYSL3, DSC3, DSG3, DUOX2, DUSP6, EMP2, EPHB3, F2R, F3, FABP4, FABP5, FAM53C, FBLN1, FBN1, FCGBP, FERMT1, FGFBP1,
FGFR3, FN1, FOXF1, FOXF2, FOXO1, FRZB, FXYD3, FZD7, GABRP, GASK1B, GBP1, GBP2, GEM, GLT8D2, GNPTAB, GPX2, GZMA, GZMK, HCLS1, HEY1, HLA-B, HLA-C, HLA-F, HMG20B, HMGN3,
HNMT, HOPX, HSD17B2, ID1, ID3, IER2, IFI16, IFI27, IFI44, IFI44L, IFIT1, IFIT3, IKBKE, IL6ST, IL7R, ISG15, ISG20, ISLR, ITGAV, ITGB2, ITPKB, JAG1, JCHAIN, JMJD6, KIF20A,
KLF5, KRT13, KRT15, KRT17, KRT23, KRT5, KRT6B, LGALS3BP, LHFPL6, LMO2, LOXL2, LRRC17, LTB, LY6D, LYPD3, LYZ, MAPK6, MARCKS, MARCKSL1, MCM5, MECOM, MEIS2, METRN, MGP, MIA,
MLC1, MMP10, MMP9, MSL1, MT1E, MT1HL1, MT1X, MTUS1, MUC5AC, MUC5B, MX1, MXRA7, MYD88, MYLIP, NCK1, NDRG2, NDUFA6, NR4A1, NUP50, ORM1, PBK, PCDHGA3, PCLAF, PCNA, PDIA3,
PEBP1, PI3, PITX1, PKP1, PLCG1, PLS3, POU2AF1, PRKAR2A, PRRX1, PTCH1, PTPRZ1, RGS1, RHOB, RNASET2, ROBO1, RPS6KA1, RTN2, RUNX3, S100A2, S100A8, S100A9, S100P, SCRG1, SEMA3A, SERPINB3,
SERPINB4, SERPINB5, SERPINF1, SFRP1, SHCBP1, SLC12A2, SLPI, SNAI2, SNCAIP, SOBP, SPARC, SPARCL1, SPINK1, SPRR1A, SPRR1B, SPRR2B, SPRR3, SRGN, STK17A, STXBP2, SUPV3L1, SYNM, TBC1D2B, TCN1, TENT5A,
TGFB1, TIMP3, TLE4, TLR4, TMEM204, TMEM45A, TMPRSS4, TNFRSF21, TNS3, TOB1, TOB2, TOMM34, TP63, TRIM22, TRIM29, TSPO, TXNDC9, TYMP, TYMS, UPK1B, VPS28, VWF, WWTR1, XCL1, ZBTB38

Down-regulated or lower (238):
ABCA3, ACAA2, ACAT1, ACE2, ACTC1, ADAMTS1, ADD2, ADIPOQ, ADPRM, AGTR1, AHCY, ALDOB, AMOTL2, ANPEP, AOX1, APLP2, ARHGAP29, ARMCX1, ARMCX2, ASNS, ASRGL1, ASS1, ATF3, ATF4, ATP8A1,
AZGP1, AZIN1, BEX4, BLVRB, CASP10, CASP2, CCK, CCL18, CCN3, CCNB1IP1, CCNG2, CDC42EP3, CDH1, CDH16, CDH2, CEMIP, CERS6, CES1, CHAC1, CHRDL1, CLDN3, CLDN4, CLDN7, CLGN, CNTNAP2,
COBLL1, COL4A3, COLEC11, CPM, CPVL, CRYAB, CSGALNACT1, CTH, CXCL12, CYB561, CYB5A, CYP1B1, CYP2E1, DCLK1, DCTD, DDIT3, DDIT4, DDX10, DEPTOR, DHPS, DNAJC6, DNTT, DOK5, DPAGT1, DPP4,
DSE, ECM2, EIF2S3, EIF5A, ELOVL5, EMX2, FABP3, FAR2, FGF13, FLRT3, FOLR1, FSD1, FXYD2, GAS6, GDF15, GLB1L2, GLDC, GLRX, GNG4, GPD1L, GPX3, GREB1, GSE1, GTF3A, GULP1,
HACD1, HDAC9, HERPUD1, HLA-DQA1, HMOX1, HSPA12A, HSPA6, HTATIP2, IGLL1, IPO5, IRS2, KCND3, KIF1A, KIF1B, KIF5C, KL, KLF11, KLK2, KLK3, KLK5, KRT19, L1CAM, LACTB2, LDB2, LTA4H,
MAGEH1, MAMLD1, MCTS1, ME1, MICU2, MME, MPP1, MRPL57, MRPS16, MYO1B, MYO5C, NAMPT, NEBL, NEFH, NEFM, NMU, NNMT, NPIPB3, NPTX2, NPY, NPY1R, NRCAM, NRP1, OARD1, OGT,
OPN3, ORC4, OSBPL1A, PCK1, PCP4, PDZK1, PDZRN3, PHLDA2, PIP, PLAAT3, PLCL1, POLR1D, POLR2I, PRKAR2B, PRSS8, PSAT1, PTGER3, PTPRO, PUF60, QDPR, QPCT, RAB3B, RAP1GAP2, RBM47, RBP4,
RELN, REXO2, RGS4, RIMS3, RNF167, RNF41, RTN1, RTN3, RUBCNL, SATB2, SC5D, SCD, SCGB1D2, SCNN1A, SHC1, SHMT2, SIDT2, SIK3, SINHCAF, SLC16A1, SLC1A1, SLC39A6, SLC3A1, SLC48A1, SLC50A1,
SLC7A1, SMC1A, SNAP25, SPINT2, SPON1, SPRED2, SSR3, SST, ST6GALNAC5, STC2, STMN2, STT3A, STX1A, SYBU, TBC1D9, TBL1XR1, TM7SF2, TMEM135, TMEM38B, TMPRSS2, TNS1, TP53, TRIB3, TRMT112, TSPAN15,
TSPAN4, TSPAN7, TSPYL5, TTLL7, UCHL1, VEGFA, WASF1, XPOT, ZDHHC11, ZDHHC4, ZFAND1, ZNF22, ZNF239
